PF-01378883-00-6405
Homo sapiens, Harmonizome dataset CMAP Signatures of Differentially Expressed Genes for Small Molecules

Set type: small molecule perturbation
Association: gene-small molecule associations by differential expression of gene following small molecule perturbation
Measurement: gene expression by microarray

Increased expression (97):
YTHDC2 SLC66A3 DOCK9 SYDE1 PHTF2 ETV5 CHRNA2 TMEM158 WNT16 VPS33A CD69 FHL1 SLC25A16 CHM BTN3A3 TTC38 MAP2 ADAM22 CDH6 NR6A1 PLTP MSI1 DOCK5 SHFL ATP1A2
TSC22D2 SLC30A3 SMOX IRF4 MALL SPRY4 SPON1 IFI6 SLC49A3 SPEG PADI3 TGM2 SLC43A1 UBR2 ARHGAP24 NRP2 DSC3 CDK6 P3H2 DUSP6 ICAM1 SIGLEC6 LRP12 CRKL MMP11
BCL3 FAM234B GOSR2 SRC HIVEP3 GBP1 RBM12B PSG9 TIMP3 LMNA AEBP1 GPC3 LRRC17 PLIN2 PIP5K1A APOE ELAVL2 RBM48 AMPD1 MAFF NME8 LEFTY2 RFXAP AKT2 AK1
ZNF639 ACSBG1 ITGB4 CNGB3 PTK2B NTF3 PCDHB3 GABBR2 IFNG C1RL DNAI4 BRINP2 CAMK1 ADCY2 MFAP3L HRH3 H4C5 FPR1 DOK1 FBXL7 FSHB ALDH1L1

Decreased expression (98):
A4GALT, AKR1B1, ALOX12, ARHGEF28, ASIC3, ATP1A3, ATP6V1B1, BCAS1, BCL2A1, BCO1, BMP15, C19orf73, CACNG3, CCL19, CCNP, CD79B, CDK3, CDO1, CEACAM4, CGREF1, CLCA3P, CLCN6, CLSTN3, COL15A1, CPA2,
CPLANE1, DAGLA, DLK1, DMRT1, DSPP, DTX2, ERCC2, ERN1, FAM30A, FBXO2, FGF4, GABRA2, GARNL3, GASK1B, GOLGA6A, GPR15, GRTP1, H3C11, H4C6, HLA-DMB, HOXA4, HOXC5, HS3ST3A1, HYMAI, IL36RN,
INKA2, IQCC, ITGA8, KCNN1, KLF2, LHX1, LILRA6, MFSD6, MIP, MLN, MMP17, MPP1, NCF1C, NEUROD4, NPPA, NTRK1, OBSCN, PACC1, PARP3, PCDHGA8, PENK, PEX5L, PHEX, PIN1P1, PLA2G2A,
PLEKHF1, POF1B, POM121L2, PRLH, PRO2964, PRRG4, PURG, QPCT, RBFOX1, RDH16, SDC3, SERPINF2, SLC5A12, STAC, SULT4A1, TGFB1I1, TLR5, TMC5, TMLHE, TRIM36, TSGA10, TUBB2B, ZNF155
